Set: CRCGN010_HEPG2_24H:P01
Species: Homo sapiens
Database: Harmonizome dataset Carcinogenome Chemical Perturbation Carcinogenicity Signatures
Description: oxymetholone 40.4 um perturbation at 24 h in HEPG2 (Carcinogenome)
Set type: small molecule perturbation
Association: gene-small molecule perturbation associations by differential expression of gene following small molecule perturbation
Measurement: gene expression by L1000 assay

Increased expression (58):
- TXNRD1 (thioredoxin reductase 1)
- ABHD4 (abhydrolase domain containing 4, N-acyl phospholipase B)
- KEAP1 (kelch like ECH associated protein 1)
- UGDH (UDP-glucose 6-dehydrogenase)
- ABCB6 (ATP binding cassette subfamily B member 6 (LAN blood group))
- LCN2 (lipocalin 2)
- HMOX1 (heme oxygenase 1)
- SQSTM1 (sequestosome 1)
- MAP7 (microtubule associated protein 7)
- HSPA1A (heat shock protein family A (Hsp70) member 1A)
- MLLT11 (MLLT11 transcription factor 7 cofactor)
- CTSL (cathepsin L)
- TEX10 (testis expressed 10)
- CDC45 (cell division cycle 45)
- SLC75A1 (solute carrier family 75 member 1)
- CSK (C-terminal Src kinase)
- FOSL1 (FOS like 1, AP-1 transcription factor subunit)
- CXCL2 (C-X-C motif chemokine ligand 2)
- RRAGA (Ras related GTP binding A)
- CBR1 (carbonyl reductase 1)
- SFTPB (surfactant protein B)
- UBQLN2 (ubiquilin 2)
- MYC (MYC proto-oncogene, bHLH transcription factor)
- RAP1GAP (RAP1 GTPase activating protein)
- ALAS1 (5'-aminolevulinate synthase 1)
- GPC1 (glypican 1)
- CHMP6 (charged multivesicular body protein 6)
- CIAO3 (cytosolic iron-sulfur assembly component 3)
- INPP1 (inositol polyphosphate-1-phosphatase)
- ABL1 (ABL proto-oncogene 1, non-receptor tyrosine kinase)
- INTS3 (integrator complex subunit 3)
- BPHL (biphenyl hydrolase like)
- CRTAP (cartilage associated protein)
- RPS6KA1 (ribosomal protein S6 kinase A1)
- UBE2L6 (ubiquitin conjugating enzyme E2 L6)
- CCND3 (cyclin D3)
- TMEM50A (transmembrane protein 50A)
- FHL2 (four and a half LIM domains 2)
- ZW10 (zw10 kinetochore protein)
- USP6NL (USP6 N-terminal like)
- HSPA8 (heat shock protein family A (Hsp70) member 8)
- TMEM109 (transmembrane protein 109)
- EVL (Enah/Vasp-like)
- BLMH (bleomycin hydrolase)
- SRC (SRC proto-oncogene, non-receptor tyrosine kinase)
- KLHL21 (kelch like family member 21)
- SACM1L (SAC1 like phosphatidylinositide phosphatase)
- MCOLN1 (mucolipin TRP cation channel 1)
- GNPDA1 (glucosamine-6-phosphate deaminase 1)
- TIMP2 (TIMP metallopeptidase inhibitor 2)
- MVP (major vault protein)
- GNA15 (G protein subunit alpha 15)
- CLNS1A (chloride nucleotide-sensitive channel 1A)
- TALDO1 (transaldolase 1)
- LOC124907782 (dual specificity protein phosphatase 22)
- BAG3 (BAG cochaperone 3)
- AKR1A1 (aldo-keto reductase family 1 member A1)
- TSPYL4 (TSPY like 4)

Decreased expression (56):
- CCNB2 (cyclin B2)
- IARS2 (isoleucyl-tRNA synthetase 2, mitochondrial)
- TLCD3A (TLC domain containing 3A)
- PSRC1 (proline and serine rich coiled-coil 1)
- TLR4 (toll like receptor 4)
- CDC20 (cell division cycle 20)
- CRELD2 (CRELD disulfide isomerase 2)
- FAIM (Fas apoptotic inhibitory molecule)
- CCNB1 (cyclin B1)
- TARBP1 (tRNA guanosine 2 -O-methyltransferase TARBP1)
- MYL9 (myosin light chain 9)
- ST6GALNAC2 (ST6 N-acetylgalactosaminide alpha-2,6-sialyltransferase 2)
- PECR (peroxisomal trans-2-enoyl-CoA reductase)
- RFC2 (replication factor C subunit 2)
- FGFR4 (fibroblast growth factor receptor 4)
- CD320 (CD320 molecule)
- LDHD (lactate dehydrogenase D)
- SLC7A5 (solute carrier family 7 member 5)
- DDIT4 (DNA damage inducible transcript 4)
- BUB1B (BUB1 mitotic checkpoint serine/threonine kinase B)
- PCNA (proliferating cell nuclear antigen)
- EDN1 (endothelin 1)
- AURKB (aurora kinase B)
- COG7 (component of oligomeric golgi complex 7)
- TRIB3 (tribbles pseudokinase 3)
- KIF14 (kinesin family member 14)
- TOP2A (DNA topoisomerase II alpha)
- AKAP8 (A-kinase anchoring protein 8)
- HYOU1 (hypoxia up-regulated 1)
- GFRA1 (GDNF family receptor alpha 1)
- TSEN2 (tRNA splicing endonuclease subunit 2)
- MAP4K4 (mitogen-activated protein kinase kinase kinase kinase 4)
- KLHDC2 (kelch domain containing 2)
- UBE2C (ubiquitin conjugating enzyme E2 C)
- CDKN1B (cyclin dependent kinase inhibitor 1B)
- CCNA2 (cyclin A2)
- EIF5 (eukaryotic translation initiation factor 5)
- BNIP3L (BCL2 interacting protein 3 like)
- NCAPD2 (non-SMC condensin I complex subunit D2)
- GMNN (geminin DNA replication inhibitor)
- ERO1A (endoplasmic reticulum oxidoreductase 1 alpha)
- PGAM4 (phosphoglycerate mutase family member 4)
- PLA2G4A (phospholipase A2 group IVA)
- PIMREG (PICALM interacting mitotic regulator)
- ARID5B (AT-rich interaction domain 5B)
- NMRK1 (nicotinamide riboside kinase 1)
- PTPRR (protein tyrosine phosphatase receptor type R)
- OSTM1 (osteoclastogenesis associated transmembrane protein 1)
- CEBPD (CCAAT enhancer binding protein delta)
- NIT1 (nitrilase 1)
- PYCR3 (pyrroline-5-carboxylate reductase 3)
- AUNIP (aurora kinase A and ninein interacting protein)
- CHAC1 (ChaC glutathione specific gamma-glutamylcyclotransferase 1)
- MEOX1 (mesenchyme homeobox 1)
- CYP2R1 (cytochrome P450 family 2 subfamily R member 1)
- PDE1B (phosphodiesterase 1B)
